Silenced gene: HAT1
Species: Homo sapiens
Database: CM4AI KOLF21J CRISPRi Gene Perturbation Atlas, Harmonizome

Up-regulated genes (252):
TNFSF13, BAG6, RXFP1, PTRH1, HBA2, LY6H, NPM3, WFDC8, TRAFD1, F5, COG2, CLCA2, ESR1, SPATA9, LRRC74B, KLK12, CCDC83, AMH, USH1G, ADAMTS9, CPSF4L, CACNG1, INAFM2, MAPDA, VSTM5,
RNF44, PRB4, SZRD1, TSC22D4, TRPM2, P2RY8, CLDN22, TWIST1, IP6K3, IL4I1, OAS3, SMTNL1, MIIP, ARSK, SLC7A9, LETM2, ADK, PDCD1, NKX2-5, ST18, OCSTAMP, HHIPL2, NLRP7, OR51I2, TACC3,
GAL3ST2, OASL, ARHGDIB, ARSI, PSMD3, GOLGA7B, SIGLEC16, ANKS4B, TXK, MAGEB17, KCNA3, CHPF2, TRIM35, EVPLL, RTL5, DNASE2B, TNFRSF18, TBX5, CTSS, SLC2A7, IL6ST, SHMT1, MYH11, GDPD3, BEND2,
DERPC, LY6L, EVPL, PCDHB11, IGFBP1, NSG2, GSTT2, CFAP97D2, TYR, IFIT2, PPP1R2B, SOSTDC1, DLGAP4, ZNF843, OR56A1, FOXO6, FAM170B, GLRX5, TKTL1, PTGDR, SHISA8, TECTB, EMCN, CCDC78, VGLL4,
RSAD2, ECM1, S100A2, LGALS9, PPP1R27, TEX101, ATOH1, PRSS22, PLA2G2C, HNF4A, GGT6, TNFSF4, PTGS2, SPAG6, SPEF1, TMEM101, APBB1IP, KLF4, PSME1, ALOX15, MOG, FAM135A, WAS, CREB3L1, SCN8A,
PRRT4, SLC25A34, MYPN, KYNU, ZC3H15, ATP2B3, GAB3, SPATA31G1, TLE6, NDUFV3, OR2AJ1, C11orf87, ANKRD63, MEIKIN, TAMALIN, CFAP53, VN1R1, A1CF, KCNT1, EPN3, MYZAP, PDYN, USP49, TRIM64B, COX8C,
OVOL3, AACS, BTBD19, FCRLB, PCDH8, DRC5, OR10K2, FBXL22, RHAG, LMOD3, SPAG8, ANKRD34A, CELA2A, VWA3A, CBX8, SPATA46, MAEL, SPINT4, SCGB3A1, TMEM132C, TMEM132E, C15orf62, CDIN1, ZIC4, SLC39A4,
SNRPA1, LGALS8, CPO, SLX1B, SPNS3, OLFM4, TNNI1, KLRF2, RDH13, SLCO2B1, DNM3, SOBP, HSPB9, CYSLTR1, SCRT1, RIMKLA, TSLP, ITGB7, SPRYD7, MAMDC4, OVCH1, NDRG1, CCDC17, TBC1D3I, LYG2,
ZCCHC9, CACNA1I, GCSAM, CCL25, BTLA, WFDC3, FOXR1, SMIM40, ZNF804A, NLRP4, PLRG1, OR52N4, SNX12, NTRK1, ARL13A, C3AR1, C1QTNF9B, TMPRSS7, GALNT2, AWAT1, H4C13, TMC8, MGAT4B, CTAGE9, YIPF2,
WDFY4, ZNF556, GOLGA8N, CHAD, TCAP, DDX25, RBBP7, TOPORS, PTGER3, SEPTIN12, C1orf185, TMPRSS11D, LYNX1, MAML3, KLK3, G6PC3, C11orf86, ARHGAP20, TBATA, ZDHHC21, C2CD4B, USP10, PRKAG2, BDKRB1, MAMSTR,
TTBK1, IL5RA
